Organism: Homo sapiens
Source: Harmonizome dataset LINCS L1000 CMAP Signatures of Differentially Expressed Genes for Small Molecules
Set type: small molecule perturbation
Association: gene-small molecule associations by differential expression of gene following small molecule perturbation
Measurement: gene expression by L1000 assay

Increased expression (52):
- 1060P11.3
- ADD3 (adducin 3)
- ADIRF (adipogenesis regulatory factor)
- ASPN (asporin)
- CAST (calpastatin)
- CCND2 (cyclin D2)
- CDKN1B (cyclin dependent kinase inhibitor 1B)
- CITED2 (Cbp/p300 interacting transactivator with ED-rich tail 2)
- CLIC5 (CLIC family member 5)
- COL11A1 (collagen type XI alpha 1 chain)
- COL1A1 (collagen type I alpha 1 chain)
- COX7A1 (cytochrome c oxidase subunit 7A1)
- CSRP2 (cysteine and glycine rich protein 2)
- CXCL12 (C-X-C motif chemokine ligand 12)
- DPYSL3 (dihydropyrimidinase like 3)
- ESR1 (estrogen receptor 1)
- GALNT3 (polypeptide N-acetylgalactosaminyltransferase 3)
- GAS1 (growth arrest specific 1)
- GJA1 (gap junction protein alpha 1)
- GREM1 (gremlin 1, DAN family BMP antagonist)
- H1-2 (H1.2 linker histone, cluster member)
- H2BC8 (H2B clustered histone 8)
- HOMER2 (homer scaffold protein 2)
- IFITM1 (interferon induced transmembrane protein 1)
- IGFBP5 (insulin like growth factor binding protein 5)
- IPO13 (importin 13)
- ITM2A (integral membrane protein 2A)
- LRRC15 (leucine rich repeat containing 15)
- MAN1A1 (mannosidase alpha class 1A member 1)
- MAPT (microtubule associated protein tau)
- MDFIC (MyoD family inhibitor domain containing)
- MFAP5 (microfibril associated protein 5)
- MN1 (MN1 proto-oncogene, transcriptional regulator)
- NPY1R (neuropeptide Y receptor Y1)
- OLFM4 (olfactomedin 4)
- PALLD (palladin, cytoskeletal associated protein)
- PLAAT4 (phospholipase A and acyltransferase 4)
- PLAGL1 (PLAG1 like zinc finger 1)
- PTGER3 (prostaglandin E receptor 3)
- SELENOP (selenoprotein P)
- SFRP1 (secreted frizzled related protein 1)
- SFRP4 (secreted frizzled related protein 4)
- SPON1 (spondin 1)
- ST7 (suppression of tumorigenicity 7)
- TCFL5 (transcription factor like 5)
- THY1 (Thy-1 cell surface antigen)
- TMPRSS3 (transmembrane serine protease 3)
- TNS3 (tensin 3)
- TRIM2 (tripartite motif containing 2)
- TTC3 (tetratricopeptide repeat domain 3)
- ZBTB18 (zinc finger and BTB domain containing 18)
- ZDHHC6 (zDHHC palmitoyltransferase 6)

Decreased expression (30):
- ADGRG6 (adhesion G protein-coupled receptor G6)
- AKAP12 (A-kinase anchoring protein 12)
- ALDH1A1 (aldehyde dehydrogenase 1 family member A1)
- ALDH1A3 (aldehyde dehydrogenase 1 family member A3)
- CLU (clusterin)
- DBN1 (drebrin 1)
- EEF1A2 (eukaryotic translation elongation factor 1 alpha 2)
- EFEMP1 (EGF-like fibulin extracellular matrix protein 1)
- ENO2 (enolase 2)
- FHL1 (four and a half LIM domains 1)
- FXYD2 (FXYD domain containing ion transport regulator 2)
- IKZF1 (IKAROS family zinc finger 1)
- LAPTM4B (lysosomal protein transmembrane 4 beta)
- LGALS1 (galectin 1)
- LPL (lipoprotein lipase)
- MLF1 (myeloid leukemia factor 1)
- MMP7 (matrix metallopeptidase 7)
- MT1E (metallothionein 1E)
- NNMT (nicotinamide N-methyltransferase)
- POLD4 (DNA polymerase delta 4, accessory subunit)
- PPP1CA (protein phosphatase 1 catalytic subunit alpha)
- PRKCZ (protein kinase C zeta)
- RPS6KA1 (ribosomal protein S6 kinase A1)
- SERPINE1 (serpin family E member 1)
- SLC35F2 (solute carrier family 35 member F2)
- SLC6A8 (solute carrier family 6 member 8)
- SRC (SRC proto-oncogene, non-receptor tyrosine kinase)
- STXBP2 (syntaxin binding protein 2)
- UGCG (UDP-glucose ceramide glucosyltransferase)
- VAT1 (vesicle amine transport 1)

Gene list: BRD-K63979920_-666_HEPG2_6.0_h_10.0_um
